Organism: Homo sapiens
Source: Harmonizome dataset CMAP Signatures of Differentially Expressed Genes for Small Molecules
Set type: small molecule perturbation
Association: gene-small molecule associations by differential expression of gene following small molecule perturbation
Measurement: gene expression by microarray

Increased expression (99):
AMFR, DNAJC17, RABEP1, PRELID3A, FOXG1, ZNF710, RPS3A, PLCG1, STK11, PDK3, MACO1, ADGRB2, PCNX2, IKBKE, FAM131B, PCNX1, LPIN1, TTC3, KIAA0319L, ACACA, ALDH3B1, HIPK3, EPS8L1, MCTP2, ATM,
ZNF671, KCNAB2, MAX, SMURF1, NR4A1, PTPN18, PRKAB1, RPS28, ETV1, ZNF702P, ACADS, CFLAR, ECEL1, HLCS, DST, LIG3, KRT6B, ARTN, ADGRL1, SEMA4G, FBXW11, AP3B1, DAPP1, TFIP11, DAG1,
DNAJB12, LPP, HBE1, DEAF1, FADS2, FZR1, TADA2A, TBC1D2B, ARHGEF2, GABARAPL1, RHOT2, SH2B1, SEMA4C, ECE1, EMSY, CRYL1, SORBS3, PACS1, EDIL3, AKR1C1, CDKN2D, CFAP410, ZFR, MAP2K5, WWC1,
EPHB2, LOC100286895, KCNS1, TMC6, FNDC3A, KDM4C, EDA, GFER, SCAND2P, MUC1, ATPAF2, SUGP1, SMPDL3B, C1QTNF1, RAB27B, MXD4, CLSPN, NOP16, IFT22, DCAF15, CACNB1, ABTB2, CTDSPL, PIAS4

Decreased expression (99):
- APOLD1 (apolipoprotein L domain containing 1)
- CEBPA (CCAAT enhancer binding protein alpha)
- HHAT (hedgehog acyltransferase)
- PTDSS2 (phosphatidylserine synthase 2)
- ENOX1 (ecto-NOX disulfide-thiol exchanger 1)
- HSPB8 (heat shock protein family B (small) member 8)
- SCGB2A2 (secretoglobin family 2A member 2)
- ECM1 (extracellular matrix protein 1)
- NXPH4 (neurexophilin 4)
- LRP3 (LDL receptor related protein 3)
- SYNGR3 (synaptogyrin 3)
- AFF4 (ALF transcription elongation factor 4)
- FAAP100 (FA core complex associated protein 100)
- ALPK1 (alpha kinase 1)
- SLC25A40 (solute carrier family 25 member 40)
- AMDHD2 (amidohydrolase domain containing 2)
- RUNDC3B (RUN domain containing 3B)
- KBTBD11 (kelch repeat and BTB domain containing 11)
- MED9 (mediator complex subunit 9)
- MYL5 (myosin light chain 5)
- FOXD1 (forkhead box D1)
- SLC4A3 (solute carrier family 4 member 3)
- ZFP30 (ZFP30 zinc finger protein)
- BMP15 (bone morphogenetic protein 15)
- TBKBP1 (TBK1 binding protein 1)
- EDN1 (endothelin 1)
- SCML2 (Scm polycomb group protein like 2)
- RPA4 (replication protein A4)
- PCBP4 (poly(rC) binding protein 4)
- TAB1 (TGF-beta activated kinase 1 (MAP3K7) binding protein 1)
- RAB3IL1 (RAB3A interacting protein like 1)
- SPIDR (scaffold protein involved in DNA repair)
- OSMR (oncostatin M receptor)
- MXRA8 (matrix remodeling associated 8)
- LZTR1 (leucine zipper like post translational regulator 1)
- ONECUT2 (one cut homeobox 2)
- LOC202181
- PTGIR (prostaglandin I2 receptor)
- TRIM25 (tripartite motif containing 25)
- CORO7 (coronin 7)
- P2RX1 (purinergic receptor P2X 1)
- SRD5A3 (steroid 5 alpha-reductase 3)
- CORO2B (coronin 2B)
- CLN6 (CLN6 transmembrane ER protein)
- P2RY6 (pyrimidinergic receptor P2Y6)
- MTG1 (mitochondrial ribosome associated GTPase 1)
- WDR25 (WD repeat domain 25)
- ACSL5 (acyl-CoA synthetase long chain family member 5)
- TFAP4 (transcription factor AP-4)
- OTUD3 (OTU deubiquitinase 3)
- ITIH2 (inter-alpha-trypsin inhibitor heavy chain 2)
- VGF (VGF nerve growth factor inducible)
- MAGEA5P (MAGE family member A5, pseudogene)
- CLDN14 (claudin 14)
- SLC31A2 (solute carrier family 31 member 2)
- BCL7B (BAF chromatin remodeling complex subunit BCL7B)
- SLC25A28 (solute carrier family 25 member 28)
- KLHL36 (kelch like family member 36)
- SYCP2 (synaptonemal complex protein 2)
- DNAAF2 (dynein axonemal assembly factor 2)
- IFIT2 (interferon induced protein with tetratricopeptide repeats 2)
- STEEP1 (STING1 ER exit protein 1)
- TMEM183A (transmembrane protein 183A)
- DNM3 (dynamin 3)
- FBXO22 (F-box protein 22)
- ASH1L (ASH1 like histone lysine methyltransferase)
- IKZF5 (IKAROS family zinc finger 5)
- HOMER2 (homer scaffold protein 2)
- FZD3 (frizzled class receptor 3)
- SSNA1 (SS nuclear autoantigen 1)
- CLIP4 (CAP-Gly domain containing linker protein family member 4)
- CCDC85C (coiled-coil domain containing 85C)
- KLK7 (kallikrein related peptidase 7)
- CHD3 (chromodomain helicase DNA binding protein 3)
- DDN (dendrin)
- PALM (paralemmin)
- RAB3D (RAB3D, member RAS oncogene family)
- NACA2 (nascent polypeptide associated complex subunit alpha 2)
- MCC (MCC regulator of Wnt signaling pathway)
- CHAC1 (ChaC glutathione specific gamma-glutamylcyclotransferase 1)
- ERCC5 (ERCC excision repair 5, endonuclease)
- PARD6A (par-6 family cell polarity regulator alpha)
- EAF2 (ELL associated factor 2)
- ARMCX4 (armadillo repeat containing X-linked 4)
- RNF39 (ring finger protein 39)
- PLEKHA6 (pleckstrin homology domain containing A6)
- TBC1D19 (TBC1 domain family member 19)
- ISYNA1 (inositol-3-phosphate synthase 1)
- RAI2 (retinoic acid induced 2)
- GNL1 (G protein nucleolar 1)
- PRDM1 (PR/SET domain 1)
- GFPT2 (glutamine--fructose-6-phosphate transaminase 2)
- MTERF4 (mitochondrial transcription termination factor 4)
- CFAP69 (cilia and flagella associated protein 69)
- TMCC2 (transmembrane and coiled-coil domain family 2)
- OGFRL1 (opioid growth factor receptor like 1)
- ZNF219 (zinc finger protein 219)
- MLYCD (malonyl-CoA decarboxylase)
- NFKBIL1 (NFKB inhibitor like 1)

Gene set: PHA-00767505E-6545
